Set: CPC001 HCC515 24H-mibefradil dihydrochloride-10.0
Species: Homo sapiens
Database: Enrichr library LINCS L1000 Chem Pert
Set type: genes differentially expressed after treatment with a drug or compound
Resource: https://clue.io/

Up-regulated or higher (113):
ACTL7A ZNHIT2 ELP4 CBFA2T2 ITGAE CLCN7 FBXO24 EPPK1 CRISP1 FBXO11 WDR7 MAB21L1 TPD52L2 A4GALT ZNF783 ABI2 ABL1 PTK2B SMC1A CFAP45 NAXD NTRK2 ALG12 ZNF79 CCKBR
CLEC1B INO80B CACYBP CLPX DRD1 HUS1 AMDHD2 DDX18 TM4SF1 EP400 EIF3A OSBPL7 CLTA FRS2 KRT5 ANKRD12 ZNHIT3 KIAA0753 APOE ALOX5AP CHRND ANGPT2 DTL BBS1 DNMT3L
CEP76 DSG2 CCL25 CDC40 BATF ZNHIT6 CBLL1 CDK4 CA12 ALDOA STK10 ABI3BP POLD4 CIZ1 DLGAP1 CDHR1 DDX4 ANP32E KBTBD11 NR0B2 EP300 AQP1 ATXN10 ARHGAP28 CHRDL1
DHRS7 PNLIPRP2 IGHM CGA CR2 CD81 MAPKBP1 LOC100499177 TBC1D1 BNC2 CLASP2 AKR1C2 CDK5R1 COPS8 COPS7B TAX1BP1 CCHCR1 AP1S1 FAM53C BIK DLGAP4 EI24 CACNA1D LOX GNB5
IDUA CPD PMAIP1 NOTCH1 CDH3 ANXA2P1 HIC2 ITPR2 COL1A1 LOXL1 LGALS8 PAGR1 NR0B1

Down-regulated or lower (117):
ACTB ADAM3A ADAM5 ADCY1 ADGRA2 ADI1 AGGF1 AKR1C1 ALOX12 ALOX12B AMBRA1 AMD1 AMH ANKHD1 ANKLE2 ANXA3 AP1M2 APOA1 ARAP3 ARF1 ARHGAP26 ARHGAP33 ARHGDIB ARL1 ARMC8
ARPC2 ARSB ASB1 ASNS ASTN1 ATF4 ATG9A ATP6V1D AURKA AVEN BABAM2 BACH1 BCL6 BTD BTN3A1 CALM1 CALU CCDC33 CCND2 CCNF CD47 CD55 CD7 CD84 CD86
CDC16 CDH18 CDKL5 CES3 CFLAR CHD9 CHST3 CIAO3 CLDN9 CLSTN1 CNOT4 CREB3L1 CREBBP DCAKD DEGS1 DLGAP1 DNASE2 DUSP3 EGFR EID1 EPB41L1 ERG EXT2 FERMT2 FGF18
FOLH1 FOXJ3 FRAT2 FUBP1 FXYD3 GAS7 GFI1B GK GNPDA1 GOLGA4 GPATCH3 GPX7 GUCY1A2 H2AC4 H2AC8 HAMP HBB HCN2 HFE HROB IPO9 JMJD6 KDELR2 LAGE3 LSR
NENF OLFML2B OXCT1 PIN1 PLCB3 PPID PSME2 PTPRC PXDC1 RPN1 RRN3 SMC4 STAT5B TFDP1 TIMM17B TRAM2 ZC2HC1C
